Organism: Mus musculus
Source: Enrichr library Gene Perturbations from GEO
Set type: genes differentially expressed after knockdown, knockout, mutation or overexpression of the named gene
Resource: http://www.ncbi.nlm.nih.gov/geo/

Up-regulated or higher (191):
Tma7, Ehd4, Mgp, Rps15a, Myl2, Suclg1, Ccn2, Selenop, Igtp, Csrp3, Oxct1, Irgm2, Fth1, Rpl10, Pln, Gm4076, Pink1, Ttn, Tuba1c, Ndufb5, Ivns1abp, Rps10, Inpp5j, Rps4x, Nppb,
Sucla2, Pygb, LOC100503721, Mettl9, Tnnc1, Cox5a, Ndufab1, Serinc3, Atp5mf, Apoe, Ifi205, Agl, Ckmt2, Lmo7, Eif1, Itm2b, Uqcrh, Stat1, Hadh, Gaa, Rer1, Ptgds, Atp5mk, Coxfa4, Acadm,
Rhoa, Nnt, Ly6a, Fabp4, B2m, Atp5f1b, LOC100044627, Ube2e3, Cpe, Gbp3, Cox6c, Lyz1, Cox6b1, Phyh, Gja1, Hadha, Corin, Lpl, Irgm1, Gbp6, Rps29, Txlnb, Rpl9, Morf4l1-ps1, Rpl34,
Ndufs6, Lamp1, AY036118, Sult1a1, Bbln, Rps14, Ifitm3, BC023105, Rps28, 3930401B19Rik, Wnk1, Ctss, Rps20, Acadvl, Chchd2, Mdh1, Fen1, LOC100505088, Rpl39, Cs, Myl12a, Rps6-ps2, Slc25a3, Sf3b3, Myh6,
Cox7c, Eef1a1, Ndufa12, Ppp1ca, Atp5mc3, Twf2, Psme2, Idh2, Ndufc2, Myl1, Ubc, Dcn, Ifit3, Ndufb6, Ankrd1, Ero1a, Rplp0, Ywhag, Mt2, Xdh, Ybx3, H1f2, Rpl23a, Atp5mj, Mt1,
Mpc1, Col3a1, Myoz2, Slc25a4, Rasl11b, N4bp1, Dync1i2, Smpx, 6720475J19Rik, Pdk4, Ndufb8, Ezr, Mdh2, Rad54l2, RAB1, Atp5po, Lyz2, Map1lc3b, Krtap5-1, Pigp, Rab11b, Nppa, Gsn, Acadl, Ppp1cb,
Nme2, Sptbn1, Sp7, Atp5pd, Sorbs1, Atp5pb, Tvp23a, Gm13363, Iigp1, Cycs, Retreg1, Ndufa11, Myzap, Tnnt2, Ywhae, Ubb-ps, Uqcrb, Dsp, Sem1, Rpl27a, LOC630855, Ifit1, Art3, Txnip, Rpl10a,
Tff1, Mbnl1, Rheb, Ndrg4, Tgtp1, Naca, Ldhb, Hnrnpa2b1, Postn, Gbp2, Csde1, Cryab, Hadhb, Clu, Rps27a, GM19558

Down-regulated or lower (409):
2310061I04Rik, Abcc9, Acads, Acat1, Acot13, Acta1, Acta2, Actg1, Actn2, Acyp2, Afg1l, Agpat5, Ahsa1, Ak1, Alas2, Alpk2, Amd1, Ank, Ank1, Ano10, Ap2m1, Apip, Arhgdia, Arl6ip5, Asb10,
Atp1a1, Atp1a2, Atp5f1a, Atp5f1d, Atp5f1e, Atp5mc1, Atp5mc2, Atp5me, Aurkaip1, Bag1, Banf1, BC004004, BC031181, Bccip, Bckdha, Bckdhb, Bdh1, Bnip3, Bsg, Btbd2, C1qbp, Cacnb2, Calu, Capzb, Casq2,
Cav1, Ccdc142, Cd59a, Cd81, Cdc34, Cdk2ap1, Chchd10, Chchd2l2, Ciao1, Cisd1, Ckm, Cluh, Cmya5, Coa3, Col4a1, Col4a2, Cops3, Cops8, Coq7, Coq8a, Coq9, Cox14, Cox4i1, Cox6a2, Cox7a2l,
Cox8b, Cpt1b, Cpt2, Creg1, Crip2, Csnk2b, Cst3, Ctbp1, Ctnnb1, Dag1, Dazap2, Dcaf11, Dgat2, Dlat, Dap3, Dmpk, Dnajb4, Dnajc8, Drap1, Dusp1, Dynlt1a, Ech1, Echs1, Eci1, Eef1a2,
Eef1g, Eef2, Egln1, Egln3, Eif3b, Eif3d, Eif3k, Eif4h, Elob, Emc10, Emc2, Emg1, Eng, Eno1b, Eno3, Epb41, Erdr1x, Esam, Esd, Etfb, Etfdh, Ets2, Fam162a, Fastk, Fcgrt,
Fdx1, Fhl2, Fkbp4, Fmc1, Fxyd1, Gabarap, Gatd3a, Get3, Gm10221, Gm10269, Gm10709, Gm12508, Gm16374, Gm5526, Gm8225, Gng11, Gnpat, Got2, Gpam, Gpbp1, Gpc1, Gpi1, Gpx1, Gpx4, Gripap1,
Grpel1, Gstk1, H2-D1, H2-K1, H2-L, H2az2, Hacd1, Hba-a1, Hbb-b1, Hcfc1r1, Herpud1, Hhatl, Hibadh, Higd2a, Hint2, Hk2, Hmgb1, Homer2, Hopx, Hrc, Hsd17b10, Hsp90ab1, Hspb2, Hspb7, Hspb8,
Hspe1, Htra1, Ifitm2, Immp1l, Inpp5a, Isca1, Itgb1bp2, Ivd, Kcna5, Lamtor1, Lamtor3, Larp4b, Ldb3, Ldha, LOC100503055, Lpin1, Lynx1, Map1lc3a, Map7d1, Marchf6, Mast2, Mb, Mcrip2, Micos10, Mid1ip1,
Mmadhc, Mpi, Mrpl14, Mrpl16, Mrpl2, Mrpl23, Mrpl55, Mrps16, Mrps21, Mrps33, Mrps34, Mrps35, Msrb1, Mtfp1, Mtres1, Myl6, Nckap1, Ndufa10, Ndufa13, Ndufa6, Ndufa8, Ndufb10, Ndufb2, Ndufb3, Ndufb4,
Ndufb7, Ndufs1, Ndufs3, Ndufs5, Ndufs7, Ndufs8, Ndufv1, Ndufv3, Neat1, Nedd8, Nfkbia, Nop10, Nrap, Nsfl1c, Nudt3, Nudt4, Oaz1-ps, Ociad1, Pabpc1, Pacsin2, Paqr7, Pcna, Pdha1, Pdia3, Pebp1,
Pfkl, Pfkm, Pfn1, Pgam2, Pgm2, Phb1, Phpt1, Pim3, Pkm, Plekhb2, Plin3, Plod1, Plpp3, Polr2k, Polr2l, Polr2m, Pomp, Ppp1r3c, Ppp2r1a, Prdx2, Prdx3, Prdx5, Prpf8, Prxl2b, Psmb2,
Psmb3, Psmb4, Psmb5, Psmb6, Psmb7, Psmc2, Psmc3, Psmc5, Psmd1, Psmd14, Psmd2, Ptma, Pygm, Qdpr, Rack1, Rbx1, Reep5, Rnf167, Rnf187, Rpa1, Rpl13, Rpl17-ps10, Rpl17-ps9, Rpl19, Rpl23,
Rpl27, Rpl28, Rpl36a, Rpl37a, Rpl38, Rpl3l, Rpl4, Rpl6, Rpl8, Rplp2, Rpp21, Rps11, Rps15, Rps18-ps6, Rps19, Rps2, Rps26, Rps27rt, Rps3, Rps3a1, Rps5, Rps6-ps4, Rps7, Rps8, Rpsa,
Rtl8a, S100a9, Samm50, Sar1b, Sdha, Sdhaf4, Sdhb, Sdhc, Sdhd, Sec61g, Selenot, Sfr1, Sgca, Sh3kbp1, Slc12a7, Slc16a1, Slc25a13, Slc25a37, Slc25a39, Slc25a5, Slc2a4, Slc4a3, Smtn, Snrk, Snrnp27,
Snrpd2, Snrpe, Snx3, Sox18, Sparc, Sqstm1, Stmp1, Sumo2, Swi5, Tax1bp3, Tcap, Tcim, Tcp1, Tecr, Tent5c, Tfrc, Timm13, Timm17a, Timm23, Tle5, Tmbim4, Tmbim6, Tmem147, Tmem14c, Tmem223,
Tmem38a, Tmem50b, Tmsb4x, Tmx1, Tnks2, Tnni3, Tomm40, Tomm5, Tpi1, Tpm4, Trp53inp2, Tsc2, Tsc22d1, Tsc22d4, Tspan3, Tuba4a, Tuba8, Tubb5, Ube2a, Uba52, Ubl7, Uqcc1, Uqcc2, Uqcr10, Uqcr11,
Uqcrfs1, Vcp, Vdac2, Vdac3, Vegfb, Xirp1, Yipf7, Zdhhc7, Zfand6

Gene set: Dmd Deficiency mouse GSE1471 sample 640
Study: GSE1471
